CRCGN011_HEPG2_24H:E21
Homo sapiens, Harmonizome dataset Carcinogenome Chemical Perturbation Carcinogenicity Signatures

n-nitrosodiethylamine 10.05 um perturbation at 24 h in HEPG2 (Carcinogenome)

Set type: small molecule perturbation
Association: gene-small molecule perturbation associations by differential expression of gene following small molecule perturbation
Measurement: gene expression by L1000 assay

Increased expression (43):
- STIMATE (STIM activating enhancer)
- INTS3 (integrator complex subunit 3)
- RELB (RELB proto-oncogene, NF-kB subunit)
- CXCL2 (C-X-C motif chemokine ligand 2)
- RPP38 (ribonuclease P/MRP subunit p38)
- KLHL9 (kelch like family member 9)
- TBC1D10C (TBC1 domain family member 10C)
- CIAO3 (cytosolic iron-sulfur assembly component 3)
- CCNF (cyclin F)
- INPP4B (inositol polyphosphate-4-phosphatase type II B)
- NUDT9 (nudix hydrolase 9)
- LCN2 (lipocalin 2)
- CCL2 (C-C motif chemokine ligand 2)
- PFKL (phosphofructokinase, liver type)
- XPNPEP1 (X-prolyl aminopeptidase 1)
- IKBKE (inhibitor of nuclear factor kappa B kinase subunit epsilon)
- SKIC2 (SKI2 subunit of superkiller complex)
- PES1 (pescadillo ribosomal biogenesis factor 1)
- CTDP1 (CTD phosphatase 1)
- SH3TC1 (SH3 domain and tetratricopeptide repeats 1)
- CHEK2 (checkpoint kinase 2)
- PWP2 (PWP2 small subunit processome component)
- ABHD4 (abhydrolase domain containing 4, N-acyl phospholipase B)
- NFATC4 (nuclear factor of activated T cells 4)
- HSPA14 (heat shock protein family A (Hsp70) member 14)
- UBTF (upstream binding transcription factor)
- USP5 (ubiquitin specific peptidase 5)
- MCMBP (minichromosome maintenance complex binding protein)
- TRMT2A (tRNA methyltransferase 2A)
- ABCA3 (ATP binding cassette subfamily A member 3)
- CHST1 (carbohydrate sulfotransferase 1)
- POMGNT1 (protein O-linked mannose N-acetylglucosaminyltransferase 1 (beta 1,2-))
- LYRM4 (LYR motif containing 4)
- BTK (Bruton tyrosine kinase)
- RPS6KB2 (ribosomal protein S6 kinase B2)
- FAM171A1 (family with sequence similarity 171 member A1)
- DCLRE1A (DNA cross-link repair 1A)
- HSPA1B (heat shock protein family A (Hsp70) member 1B)
- SMG9 (SMG9 nonsense mediated mRNA decay factor)
- TNFSF4 (TNF superfamily member 4)
- NECTIN2 (nectin cell adhesion molecule 2)
- DNM2 (dynamin 2)
- ERCC1 (ERCC excision repair 1, endonuclease non-catalytic subunit)

Decreased expression (42):
LDHD, VAT1, DERA, ITFG1, IARS2, ST6GALNAC2, EIF5, DHRS7, ATP6V1D, GNAS, ZW10, CCNB2, WASHC4, CDC25B, OXA1L, CAB39, DOCK4, AZGP1, PCK2, NRIP1, FAM117A, SDF2, CRLF3, NAALAD2, C5,
PLIN2, SLC7A5, SLCO2A1, L1TD1, LIN28A, MAT2B, NFE2, IMPA1, ZNF586, LRRN3, CAVIN3, LAMP5, ADA2, MT1G, DPPA4, IL10RA, CNGB3
